Organism: Homo sapiens
Source: Enrichr library LINCS L1000 Chem Pert
Set type: genes differentially expressed after treatment with a drug or compound
Resource: https://clue.io/

Up-regulated or higher (79):
- CDC20 (cell division cycle 20)
- CCDC144A (coiled-coil domain containing 144A)
- DYNC1LI2 (dynein cytoplasmic 1 light intermediate chain 2)
- ADA (adenosine deaminase)
- ARHGAP22 (Rho GTPase activating protein 22)
- COL10A1 (collagen type X alpha 1 chain)
- CARD10 (caspase recruitment domain family member 10)
- PECR (peroxisomal trans-2-enoyl-CoA reductase)
- CFH (complement factor H)
- FBXO24 (F-box protein 24)
- BRD3OS (BRD3 opposite strand)
- CHN2 (chimerin 2)
- CHRNA2 (cholinergic receptor nicotinic alpha 2 subunit)
- GTPBP8 (GTP binding protein 8)
- INO80B (INO80 complex subunit B)
- ZNF821 (zinc finger protein 821)
- IL16 (interleukin 16)
- ABHD2 (abhydrolase domain containing 2, acylglycerol lipase)
- BTNL2 (butyrophilin like 2)
- CALY (calcyon neuron specific vesicular protein)
- ABCA5 (ATP binding cassette subfamily A member 5)
- BMP3 (bone morphogenetic protein 3)
- PLS1 (plastin 1)
- ADH5 (alcohol dehydrogenase 5 (class III), chi polypeptide)
- ABCF2 (ATP binding cassette subfamily F member 2)
- CLCNKB (chloride voltage-gated channel Kb)
- GAPDH (glyceraldehyde-3-phosphate dehydrogenase)
- PRKG1 (protein kinase cGMP-dependent 1)
- INVS (inversin)
- FRMPD4 (FERM and PDZ domain containing 4)
- COLGALT2 (collagen beta(1-O)galactosyltransferase 2)
- BNC2 (basonuclin zinc finger protein 2)
- CCNA2 (cyclin A2)
- KLHL26 (kelch like family member 26)
- H2BC21 (H2B clustered histone 21)
- BBX (BBX high mobility group box domain containing)
- AHR (aryl hydrocarbon receptor)
- PTK2B (protein tyrosine kinase 2 beta)
- KDR (kinase insert domain receptor)
- SHC1 (SHC adaptor protein 1)
- NRIP3 (nuclear receptor interacting protein 3)
- OSBPL7 (oxysterol binding protein like 7)
- CD3E (CD3 epsilon subunit of T-cell receptor complex)
- FGA (fibrinogen alpha chain)
- IL22RA1 (interleukin 22 receptor subunit alpha 1)
- DTL (denticleless E3 ubiquitin protein ligase adapter)
- RBFOX1 (RNA binding fox-1 homolog 1)
- ASCL1 (achaete-scute family bHLH transcription factor 1)
- RNF34 (ring finger protein 34)
- CAPRIN1 (cell cycle associated protein 1)
- GHR (growth hormone receptor)
- BNIP3 (BCL2 interacting protein 3)
- ALOX5AP (arachidonate 5-lipoxygenase activating protein)
- ANAPC5 (anaphase promoting complex subunit 5)
- DCK (deoxycytidine kinase)
- ADARB1 (adenosine deaminase RNA specific B1)
- ALPG (alkaline phosphatase, germ cell)
- ACTL7A (actin like 7A)
- CEP85 (centrosomal protein 85)
- QTGAL (queuosine-tRNA galactosyltransferase)
- IGFBP1 (insulin like growth factor binding protein 1)
- PSORS1C2 (psoriasis susceptibility 1 candidate 2)
- CD40 (CD40 molecule)
- IMPG1 (interphotoreceptor matrix proteoglycan 1)
- DUSP22 (dual specificity phosphatase 22)
- CARMIL1 (capping protein regulator and myosin 1 linker 1)
- NRF1 (nuclear respiratory factor 1)
- ATP2A3 (ATPase sarcoplasmic/endoplasmic reticulum Ca2+ transporting 3)
- GNG5 (G protein subunit gamma 5)
- KDM4C (lysine demethylase 4C)
- CLEC16A (C-type lectin domain containing 16A)
- DPM2 (dolichyl-phosphate mannosyltransferase subunit 2, regulatory)
- DUSP26 (dual specificity phosphatase 26)
- ABCA6 (ATP binding cassette subfamily A member 6)
- ADCYAP1 (adenylate cyclase activating polypeptide 1)
- FAM50A (family with sequence similarity 50 member A)
- IDUA (alpha-L-iduronidase)
- ZWILCH (zwilch kinetochore protein)
- CCL17 (C-C motif chemokine ligand 17)

Down-regulated or lower (13):
GABRQ, HSPA1A, TFDP1, DUSP4, LINC00588, MOG, HMGCR, COASY, ASGR2, KCNJ13, INPP1, DDX19A, P2RY13

Gene set: CPC019 MCF7 24H-BRD-K10649245-10.0
